# PIK3R1

Organism: Homo sapiens
Source: Harmonizome dataset LINCS L1000 CMAP CRISPR Knockout Consensus Signatures
Set type: gene perturbation
Association: gene-gene associations by differential expression of gene A following perturbation of gene B
Measurement: gene expression by L1000 assay

phosphoinositide-3-kinase, regulatory subunit 1 (alpha). Phosphatidylinositol 3-kinase phosphorylates the inositol ring of phosphatidylinositol at the 3-prime position. The enzyme comprises a 110 kD catalytic subunit and a regulatory subunit of either 85, 55, or 50 kD. This gene encodes the 85 kD regulatory subunit. Phosphatidylinositol 3-kinase plays an important role in the metabolic actions of insulin, and a mutation in this gene has been associated with insulin resistance. Alternative splicing of this gene results in four transcript variants encoding different isoforms. [provided by RefSeq, Jun 2011] (NCBI Entrez Gene Database, 5295)

Increased expression (249):
OXA1L, ATF3, FIS1, RPS4Y1, HSPA1A, MAB21L1, SPRED2, HLA-DQA1, ZIC1, LYN, F3, NRIP3, RNF128, PPP1R15A, LGR5, BTF3P11, CEMIP, TUBB2A, PRUNE2, BEX1, SLC2A3, CHGB, SNAP25, RNPS1, AZGP1,
STMN2, CD83, DDIT3, DEPP1, STC1, DNAJB1, CD1E, CCNB1IP1, CHRNA3, BEX4, NEFM, DIPK1A, PEG3, TUBB2B, POLR1D, RGS5, TAC1, PPFIBP2, TOX3, PWP1, CFB, IL1RN, A2M, INA, ASS1,
MVP, TMEM131L, MEN1, NRN1, SLC5A6, ASPN, CD1B, MX1, RUBCNL, SERPINF1, VGLL4, NEAT1, NEBL, LGALS3BP, JARID2, IFI6, INSM1, IER5, TYRP1, SAT1, KDM5D, CHAC1, LETMD1, FXR1, SPOCK1,
COL15A1, DDX39A, MAB21L2, ATP6V0E2, CXCL10, PEG10, BMP7, TRIB3, MX2, DHDDS, GDF15, ENPP2, TCF7, FMOD, DCT, APOA2, EMX2, SLC25A6, GMDS, PIPOX, IFI27, POLR2D, POSTN, PRPS1, CRIP1,
SLIT1, CHN2, YRDC, GNAS, OPHN1, LYRM4, DRC9, REG1A, CSRP2, BEX3, RET, ZNF331, IGBP1, IKBKE, AGTR1, TAGLN3, CRYAB, SLC4A4, L1CAM, RGCC, PHLDA2, TARBP1, AKAP1, NRXN3, USP3,
JUNB, ACP1, PCP4, MB, TGFBI, CMAHP, REXO2, COG7, IRS2, BAG3, TIMP3, OAS2, DBH, ISL1, ABHD2, CD1A, COG2, C1QTNF3, HPCAL1, TLK2, EMP1, VSNL1, TRPM3, FOSL2, TRIM8,
TTC17, FCGBP, PHOX2B, IFIT1, NR4A2, AKIRIN1, TOR1A, SV2A, OAS1, FAM110B, ABCB1, IFFO1, SGCG, AHSG, GREM1, CDH3, EGR1, TSPYL5, SOX11, SPON2, RNF43, PLK2, DDX42, PLPPR4, CCN3,
SH3BGRL3, TSPAN8, ZMYM2, RSL1D1, RIN2, NPIPB3, CD3D, HILPDA, RELN, RTN1, MAL, STAT1, CRABP1, COL9A3, KLF4, TPCN1, TESC, MCUR1, HEBP2, RUNDC3B, RXYLT1, NOP53, TM4SF1, FOS, ISCU,
FGF13, ALK, FABP6, CHGA, NR4A3, KLF2, GDPD5, EIF6, HSPA6, EGFL6, CLIC1, TCEAL9, TPPP3, SMCO4, RASGRP3, TBC1D31, OGDHL, RGS4, H2AC25, SRPX2, PLEKHB1, SCD5, C19orf53, SERPINA3, GNA13,
FGF9, ARHGAP32, HMGA1, FAM117A, AK1, HAND2-AS1, TMC5, FYB1, CCDC86, MEOX2, ZMIZ1, P4HA2, APEX1, HSPB1, GAP43, DDX3Y, FGL2, SPEN, EPB41L3, CLDN8, AGAP1, HNRNPA1, KLF9, PIK3C3

Decreased expression (249):
SLPI LAPTM4B MALL ID1 SLC39A8 JCHAIN SUB1 TNNT1 HS2ST1 RFC5 CSGALNACT1 SRGN IMPA2 TFPI AMIGO2 TXNDC9 DEFA4 SERPINE2 CFD CASP10 AKR1C3 ZNF185 CA2 HOPX NR2F1
S100P GOLM1 S100A12 CPM NEDD4 S100A8 TCF21 CLC ID4 KRT17 TSPAN13 SIRT3 IGFBP4 RPS6KA2 AKR1B10 SMC1A TGFB1 PDE8A NELL2 NBL1 NXN CPA3 POLE2 NDNF TPBG
DSG3 DYNLT1 MBOAT7 F2RL1 GRAMD1C NAT1 ICMT MAD2L1 ITM2C DAPK1 SLC30A1 CCN2 FZD6 NR2F2 NFATC3 LPCAT1 SLC26A2 CD38 HSDL2 TPSAB1 FOXO1 FGFR3 MDFIC KRT5 RNASE1
GRB14 GPAA1 AKAP7 SKIC8 TMEM106B S100A9 CLEC2B HMGB3 ALOX5 NOTCH2 PIGB MT1F SORL1 VBP1 TACSTD2 GJA1 WASHC4 MS4A3 CD70 PLTP SEL1L3 KANK2 CA12 TMEM100 CBR4
MYBL1 COQ2 PPA2 KLK10 VAMP8 C7 PUF60 YTHDF1 DCK TXNIP PDE4D CAMP DPYSL3 DCPH1 DLGAP5 NDC80 MATN2 MT1HL1 GALNT10 NSMF CSRP3 DENND1B ELANE RRBP1 CSRP1
CSF2RB STK10 EAF2 SLC25A24 SFN CEP55 MT1H PHACTR2 WWTR1 RIDA WT1 SLC35E2B ALCAM MNAT1 UGCG CTSV CRISPLD2 PAPSS2 LEPROTL1 PDGFC TOB1 BLTP2 IGF1 CD40 ASF1A
SLC38A1 CEACAM8 CLIC5 ERLIN2 OPN3 CPT1A VCAM1 SRI HSPA13 ANXA3 KRT16 NNMT TUBA4A SCRIB GSTM3 FLRT2 WNT5A ING2 SFTPC ITGA6 CEACAM6 CNOT6 MFF ADCY3 SEMA3C
PALM SPTSSA SLC15A2 LYVE1 VSIG4 EIF4G1 SMARCD3 CPOX AMPD1 FGFR2 GLIPR1 PI3 AGA MCM6 DDHD2 BGN ZCCHC10 CTSC MAP3K7 PDLIM1 WWC3 SLC2A4RG BNIP3 ZSCAN31 TFDP1
SLC22A5 EGR3 SDC1 SCGB1A1 ADO CDC42EP4 CLCA2 MACF1 ASPM ZCCHC24 ANXA4 HMGCS2 TAGLN MT1M KLK7 AMMECR1 NUCKS1 DCP2 SPRR2B NRGN PRKD2 SMC2 ARG1 MICB CBFB
SPRR1A HTATIP2 LMO3 SPON1 KLK5 RPS6KA5 RARRES2 PIGK TNFRSF17 CH25H MFAP3L CITED2 CAPZA2 SLC16A5 LGR4 ME2 MPRIP LYPD1 ITPRID2 PLEKHF2 TIA1 SORBS3 MT1G COL4A5

Link: https://ncbi.nlm.nih.gov/gene/5295
